Organism: Mus musculus
Source: Enrichr library TF Perturbations Followed by Expression
Set type: genes differentially expressed after knockdown, knockout, mutation or overexpression of the named gene
Resource: http://www.ncbi.nlm.nih.gov/geo/

Up-regulated or higher (209):
Aadac, Abcd3, Abhd17a, Abhd3, Abhd6, Acaa2, Acad11, Acadl, Acadvl, Ace, Aco1, Acot8, Acox1, Actg1, Actg2, Ada, ADH1A, Adipor2, Adtrp, Ahcyl2, Aldh1b1, Aldh3a2, Aldob, Anpep, Aqp1,
Por, Arg2, Aspa, Atp5mf, Atp5pf, Azin1, Bpnt1, Calr, Casp6, Casp7, Cat, Cbr1, Ccl5, Cd24a, Cd52, Cd74, Cda, Cela3b, Chchd2, Chchd2l2, Chdh, CLCA3P, Cldn15, Cox5a, Cpt2,
Creb3l3, Crot, Cst3, Scp2, Ctnnb1, Ctrb1, Cyb5r3, Dbi, Dbp, Ddx17, Defa4, Defa5, Dhrs4, Dnase1, Ech1, Eci1, Eci2, Eef1a1, Eef1b2, Egln3, Eif4a1, Eif4a2, Enpp3, Ephx2, Erbb3,
Ero1a, Etfa, Etfb, Etfdh, Fabp1, Fabp2, Fbp1, Fbp2, Fmo5, Fut8, Gdpd3, Glo1, Cycs, Gpx1, Gpx2, Gzma, Gzmb, Hadha, Hadhb, Hmgcs2, Hsd17b11, Hsd17b4, Hsp90b1, Hspa5, Hspa8,
Hspd1, Idh1, Igkj1, Impa1, Itln1, Jchain, Kctd12, Kdelr2, Rbp2, Klf5, Lap3, Lpgat1, Maoa, Mdh1, Mdh2, Mgst1, Mme, Mmp7, Mptx1, Ms4a10, Myh9, Neat1, Nfe2l2, Nptn, Ogdh,
Pabpc1, Pank3, Papss2, Pdcl3, Pgam1, Pigr, Plin2, Pnliprp2, Ppia, Prdx1, Prr15, Prss2, PRSS3P1, Prxl2a, Psmb8, Psme2, Ptgr1, Ptprc, Rab1a, Rab30, Rab9, Reg4, Retsat, Rfk, Rhob,
Rnase4, Rpl10, Rpl10a, Rpl12, Rpl13, Rpl19, Rpl23a, Rpl26, Rpl27a, Rpl28, Rpl35a, Rpl36a, Rpl39, Rpl7, Rplp0, Rplp2, Rps15, Rps15a, Rps17, Rps2, Rps20, Rps23, Rps25, Rps28, Rps29,
Rps7, Sacm1l, Cd36, Scin, Sco2, Sec14l2, Selenop, Sephs2, Serp1, Sfxn1, Slc13a2, Slc25a15, Slc25a20, Slc27a2, Slc27a4, Slc2a2, Slc2a5, Slc5a1, Slc7a7, Sod1, Xdh, Srgn, Srsf1, Stard4, Stt3b,
Suclg1, Susd2, Me1, Tm4sf4, Tm9sf2, Tpt1, Treh, Ugt1a10, Vnn1

Down-regulated or lower (290):
Pla2g12b, Hnrnpk, Pls1, Vti1b, Prap1, Pcyt2, Stard10, Krt8, Slc35b3, Slc51a, Ehd1, Gde1, Lgals3bp, Ubc, Apoa1, Nfkbia, Snrpe, Nts, Cndp2, Ctse, Taldo1, Aldh1a1, Pgk1, Slc39a4, Nherf1,
H3f3b, Gsto1, Polr2k, Krt20, Baiap2l1, Chgb, Zdhhc7, Wasf2, Vdac2, Lgals9, Guca2b, Cdkn1a, Kdelr1, St14, CKMT1A, Atp6ap2, Degs2, Cox4i1, Timm23, Psmc3, Sat1, Cyb5a, Dgat2, Cmpk1, Tprn,
Calml4, Septin5, Gkn2, Ctsz, Lct, Ppp1r14d, Pepd, Heph, Slc30a4, Hkdc1, Slc6a8, Tmem37, Clint1, Tdp2, Misp, Nr1d1, Nucb1, Pkm, Sgk1, Ifi30, Calm2, Cdkn2b, Tmed2, Dstn, Fos,
Jpt1, Zfp36, Skp1, Sult1b1, Atp5mk, Lamp1, S100a11, Noct, Pigo, Eps8l3, S100a10, Gabarap, Muc3a, Dcxr, Prkcd, Klf4, MT2A, Myl6, Lrrc59, Xpnpep2, Muc13, Hnrnpa3, Herpud1, Ap2s1, Phgr1,
Dnpep, Abhd17c, Pgap4, Actn4, Pitpna, Lad1, Slc3a2, Tff3, Slc40a1, Prdx5, Srsf5, Oasl2, Smdt1, Nt5c, Tkt, Plekhb2, Chka, Il18, Aprt, S100a6, Smpd2, Rps3, Odc1, Syngr2, Crip1,
Txnip, Cltc, Dmbt1, Cdr2, Ccl25, Arhgef16, Prr13, Tuba1b, Tmem208, Pdlim1, Apob, Isg15, Tff1, Cnbp, Rps27l, Guca2a, Rchy1, Tmem54, Comt, Tmigd1, Idh3b, Cyp27a1, Apoc3, Xpnpep1, Slc34a2,
Dpp4, MARC2, Hint1, Pnrc1, Pmp22, Ldha, Vamp8, Tm6sf2, Reg3g, Sar1b, Slc46a1, Arf6, Anxa4, Akr1a1, Snx3, Tfg, Ifrd1, Cyp4b1, Pdcd6, Selenof, Arpc2, Smpdl3a, Abcg5, Gsta1, Psmb7,
Hnrnpdl, Coro2a, Gstp1, Cubn, Tm4sf5, Myh14, Eif6, Ap2m1, Abcg2, Tmsb4x, Pglyrp1, Gsta4, Ifit3, Ctrl, Anxa13, Pmaip1, Tcn2, Lgals4, Cdipt, Itpk1, Prodh, Cirbp, Rpl23, Rps5, Apoa4,
Skil, H1f0, Gkn1, Leap2, Hnrnpd, Ctss, Klk1, Mrfap1, Cela2a, Lgals2, Cdhr5, Efhd2, Tmem41a, Pde9a, Ndufa3, Sdhb, Cystm1, Myo7b, Mapk6, H2bc4, Chmp2a, Gip, Plin3, Pim3, Spint1,
Lgals3, Arhgdia, Slc25a5, Cdk11b, Eif5, Arhgef5, Cct5, Tspan13, Sesn1, Lsr, Eif1, Cideb, Ifit1, Fabp6, Fcgbp, Anxa2, Cldn7, Myo5b, Rps8, Spint2, Dazap2, Tob1, Rab4a, Lypd8, Bsg,
Acot9, Krt19, Errfi1, Pgrmc1, Ctnna1, Clta, Hsd17b2, Bag1, Gpt, Tnip1, Ets2, Slc25a3, Myo15b, Tbcb, Ceacam1, Rpl13a, Mical1, Tor1aip2, Selenow, Mrpl27, Reep3, G6pc1, Myo1d, Snx17, Coxfa4,
Epcam, Mapk13, Glud1, Sqstm1, Sidt2, Zg16, Ubald2, Amn, Alad, Tff2, H1f2, Sdcbp2, Fth1, Uba52, Rhou

Set: PPARA KO MOUSE GSE6864 CREEDSID GENE 1371
Study: GSE6864
